Organism: Rattus norvegicus
Source: Enrichr library DrugMatrix
Set type: genes differentially expressed in rat or human cells and tissues after a compound
Resource: https://ntp.niehs.nih.gov/drugmatrix/

Up-regulated or higher (298):
Agrn, Serpina3n, Ivns1abp, Snn, Srp72, Gstt3, Itpa, Pck1, LOC302085, Ctdsp1, S100a4, Mmrn2, Ybx3, Pklr, Tspan12, Selenop, Slc22a18, Tbca, Sf3b2, Lamtor1, Tspan3, Acsl4, Ctnnal1, Mrfap1, Ypel3,
Lage3, Nudt16l1, Hao2, S100b, Eef1b2, Isyna1, Klhdc8a, Slc12a2, Hnrnpk, Pacc1, Gal, Tmem50a, Nes, RGD1564906, Sostdc1, Ppp1cc, Rps15, Ddx1, Glyatl2, Cox7a2l, Arhgdib, Vps25, Nrbp2, Kiaa1191, Hpgd,
Lrpap1, Phlda1, Rnf7, Rangrf, Rere, Irf7, Cubn, Cisd1, Cltrn, Lcp1, Apoe, Clu, Sar1b, Decr1, Slc31a2, Arf4, Clcnka, Ldhb, Tagln2, Maob, Col18a1, Banf1, Txn1, Cyp2e1, Tmcc2,
Tyrobp, Acta2, Cpt1a, Stk38, Igfbp5, Cltc, Fmo3, Trappc2, Usp5, Lsm14a, Pfas, Tst, Tpt1, Bsg, Jade1, Zfx, Bdh2, Grn, Kcna2, Slc25a45, Vim, Plpp2, Spns1, Grpel1, Tmed7,
Depp1, Prkab1, Inmt, Txndc15, Tubb4b, Rnf5, Popdc2, LOC120102456, Cib1, Pecr, Ubl3, Ppp3r1, Selp, Slc44a4, Npm1, Med20, Slc16a1, Uba2, Snrpel1, LOC685548, Tagln, Tob2, Fcgr3a, Tsen34, Rpl39,
Slc48a1, Rfng, Ctsh, Gsta2, Nipsnap1, Cdkn1c, Prpsap2, Ccni, Sft2d1, Akr7a3, Mrpl17, RT1-Da, Ibsp, Ren, Rhoc, Cyb5a, Rarres2, Shb, Rack1, Ccn2, Selenof, Coprs, Septin4, Hmga2, Cstb,
Rpsa, Slc2a5, Rassf5, Mob4, Mrpl28, Tmem256, Bsnd, Ethe1, Gnb1, Retsat, Swi5, Tprg1l, Snx5, Slc4a11, Rpl6, Sert1, Pkig, Shank3, Cdc42, Odc1, Mrps5, F3, Sult1c2a, Aldh6a1, Tmem176a,
Acsm2, Pitpnb, Tacr1, Msrb1, Phb2, C1qbp, Rpl10, Tacstd2, Papss1, Nfe2l2, Alox15, Epcam, Glod5, Hrg, Psma4, Gpx8, Zfp36, Pcbp1, C13h1orf115, Ugdh, Mat2b, Rps8, Dnpep, Prph, Dnajb3,
Mbd3, Rps3a, Maf1, Hmox1, Tmlhe, Alas2, Sh3bgrl3, Aqp4, Pxmp4, Vps29, Hmgn1, Ttyh3, Clec4a3, Alad, Flna, Fmo1, Anp32e, Prkci, Fbxo21, Fh, Smagp, Wfdc2, Mgp, Cbx6, Hip1,
Slc25a25, Rpl12, Ltbp4, Mpp1, Sypl1, Mgat4b, Fxyd2, Hprt1, Sec11a, Atp6ap2, Perp, Tpm4, Rps20, Pgap6, Mpnd, Pabir1, Fnbp4, Ubr7, Pttg1ip, Pbld1, Nedd4, Krt7, Adora3, Zfp180, Tmed2,
Ccdc47, Ap2m1, Larp4b, Lamp1, Rps19, Bzw1, Rnf166, Esd, Slco4a1, Srsf11, Ldha, Ndufb11, Gpnmb, L1cam, Rps10, Fkbp1a, Tmt1a, Akr1b1, Rce1, Wbp2, Osbpl9, Gpx2, Acsl3, Slc35e3, Dcn,
Ppp2r1b, Rps11, Smad5, Cxcl10, Scnm1, Dcxr, Ldhal1, Slc13a2, Bkgd, Agpat1, Psme1, Capg, Sec31a, Btf3, S100a16, Adam15, Shisa5, Rpl23, RGD1561181, Mrps25, Dusp2, Ndufa3, Zfyve21

Down-regulated or lower (302):
Ndufb2, Spp2, Slc25a30, Ldhd, Cotl1, LOC103690178, Pth2r, Eci3, Phpt1, Aspa, Fth1, Rab11fip3, Msantd4, Slc22a12, Enpep, Cndp1, Ndufb8, Abhd17c, Ca2, Stx18, Gstp1, Tmem150a, Dnajc3, Dpp4, Ndufs7,
Anpep, Cse1l, Prodh2, Ptgds, Srsf5, Eif3h, L3hypdh, Ccdc12, Stau1, Rmnd5a, Hspa8, Hadh, Slc19a1, Cbs, Mfn2, Igfbp3, Casq1, Slc29a3, Ppfia4, Papolb, Ndrg1, Cops2, Psat1, Gc, Smpd1,
Sparc, Map2k5, Acadm, Avpr2, Hexa, Gclm, Slc25a4, Rab17, Bckdhb, Rbm10, Tpcn1, Mdh2, Furin, Cycs, Slc4a4, Atp1b1, Tcp1, Clta, Cxcl12, Nudt4, Inpp5f, Copz1, Mpc1, Nlrp6, Acy1,
Pgk1, Fhl1, RT1-DMb, Prdx2, Hspbap1, Hnrnpm, Proc, Npc2, Egf, Cx3cl1, Tgoln2, Cyb5b, Adh1c, Aspg, Auh, Pdcd6ip, Slc3a1, Fkbp5, Ankrd13c, Lgalsl, Ctss, Mkln1, Tmem167b, Glul, Vdac2,
Slco1a1, Aadat, Nit1, Atp2b1, Ces1e, Cpt1b, Atp5f1c, Glmp, Slc39a8, C20h6orf136, LOC690109, Umod, Slc7a12, Ybx1, Khk, Clk4, Crat, Aldh3a2, Rps6, Acp5, Tfam, Id2, Trim2, Apcs, Hbs1l,
Gclc, Espn, Pnpla2, LOC120101643, Pcca, Cdhr5, Herpud1, Calb1, Mrps7, Abhd14a, Prlr, Ahcy, Ndufv2, Wbp1l, Rbp1, Shmt2, Aifm1, Atp6v1a, Atp5mf, Use1, Nr1h4, Pts, Znrf1, Chchd3, Gsta3,
Ipmk, Plcg1, Ddit4l, Ndufb5, Ivd, Kank1, Enpp3, Kmt5a, Cryab, Plpp3, Rin2, Mpst, Nlgn2, Gpm6a, Wsb2, Man2c1, Sdcbp, Gprc5c, Hdac6, Haao, Hnrnpf, Urod, Prr13, Lmcd1, Dusp7,
Slc38a3, Nedd4l, Pgam1, Fam20c, Iah1, Diaph1, Pgap2, Hnmt, Acaa2, Trap1, Papola, Pnrc1, Cpd, Acox1, Tnip1, Eif5b-ps1, Hadhb, Rab29, Cd74, Gucy1b2, Gatm, Tmem14c, Acaa1b, Cryz, Epb41l5,
Prkar2a, Pccb, Akr1a1, Lad1, Chd1l, Slc22a2, Trak1, Rnaset2, Slco1a8, Ola1, Idh3g, Acat1, Galnt2, Sod1, Bag3, Ggh, G6pc1, Tor1aip1, Adtrp, Papss2, Rbpms2, Med24, Dhfr, Rufy1, Ces1c,
Hspe1, Ppp1r1b, Tceal9, Ip6k1, Ugp2, Suclg1, Psma5, Cmc1, Stmn1, Anp32a, Dhrs11, Ezr, Tsc22d4, Cisd3, Comt, Ephx2, Sesn1, Cops4, Mims1, Nap1l4, Kat14, Fbp1, Cox5a, Tmem252, Upb1,
Rida, Tsc22d1, Atp5po, Gspt1, Crem, Stat3, Thnsl2, Tcea3, Minpp1, Atp5mc2, Atp5f1d, Serping1, Ap3m1, Atp5mc1, Slc38a2, Pebp1, Dao, Cox7b, Gfm1, Klc1, Tff3, Echs1, Apoo, Ndufb10, Pmpca,
Gbe1, Clpx, Slc45a3, Lactb2, Vapb, Rdh16, Lypla1, Dus1l, Pias2, Nat8f3, Pex13, Galnt11, Chkb, Lrp2, Ehhadh, Dio1, Bmal1, Etnk1, Gramd1b, Defb1, Tsc22d3, Nt5e, Uqcrh, Kifc1, Irf2bpl,
Hspa5, Dpp7

Set: Cobalt (II) Chloride-10 mg/kg in Saline-Rat-Kidney-28d
